Set: GSE176008 0 V 5 AZACITIDINE HUMAN
Species: Homo sapiens
Database: Enrichr library RummaGEO DrugPerturbations 2025
Study: GSE176008
Set type: genes differentially expressed after treatment with a drug or compound
Resource: https://rummageo.com/

Up-regulated or higher (505):
CECR2, TMEM125, COL27A1, CIMAP1B, GPR161, CEP170, APBB1, NCKAP5L, HHEX, TRIM71, CD93, CRIP2, CHLSN, IGF2BP1, GRAMD4, ARL3, NKD2, EXD2, DOK4, TCAF1, FSTL1, MTA3, PTPN21, HYAL2, EFEMP2,
CD24, NR2F6, ZFYVE16, PARVA, TBKBP1, BOD1, RBFOX2, NOTCH1, DNMT3B, LRP3, CYBA, ZNF532, WWTR1, PECAM1, KCTD15, SETD7, ZBTB46, BAIAP2, LOXL1, PRSS35, FBLIM1, NPHP3, SYT17, TCIM, FEZ2,
C1QTNF6, PEAR1, CHD7, AGAP3, WDR54, RNF180, ZNF625, INSYN2A, ZBTB47, ZNF862, RPS6KA2, CCDC85A, CDH5, ADGRL4, MYH9, COL26A1, TTC23, THY1, EFS, SEPTIN11, RTKN, TRAM1L1, PALD1, CTNNB1, ZNF738,
FXYD6-FXYD2, MEI4, RASIP1, CNN2, RIN1, RBPMS, PMEPA1, TBC1D16, DBH, TYRO3, TEAD2, PLEKHG1, FBXO17, HRNR, NCOA3, DNMT3A, ZNF462, LIMCH1, GPRASP2, PRICKLE1, DZIP1, MDFI, TGFBI, C1orf54, MACROD1,
KANK1, IQCK, SSH1, KCNA6, FAM131B, MMRN2, SEPTIN9, MAP4K2, CASD1, ICA1, DDAH2, DNMBP, IGFBP6, KRT8, USHBP1, DNAL4, SPINDOC, ZNF367, ZNF285, PTTG1IP, UNC13D, SLC23A1, LIFR, USP40, PRKD3,
CTTNBP2NL, PFN2, ZNF496, SCAMP5, PLD2, ZNF334, NT5C3B, KIF12, CDH2, FREM2, CALD1, CC2D2A, HDGFL2, CDR2L, OR2A7, CHST14, TRAF4, KIAA1671, TFPI, DPYSL2, IGDCC3, FKBP10, BPHL, LLGL1, QSOX1,
MYO6, SGCB, LGI4, PLEKHO1, PCDHB2, ITGA5, FLT1, PRRC2B, ECE1, ARHGAP29, HIPK2, NCK2, POMT1, ACVRL1, ZMIZ1, ZNF483, PRTG, PDGFA, MYCBP2, FBXL2, MCF2L, DCBLD1, PRRX2, IMPA2, MFAP2,
HIBCH, ANK2, DPYSL3, NECTIN3, CAVIN1, TMEM132A, KIF1B, SNCAIP, EVA1B, ABCD4, PON3, MDK, GPSM1, SBF2, ZNF660, NEDD4, MAML3, LIN28A, LRCOL1, CPAMD8, HEG1, LAMC1, RGL2, CD81, ADAMTS12,
SMARCA1, TSPAN4, SASH1, RAB3D, APOE, TRIOBP, MARCKSL1, PDLIM2, DPY19L4, MYO7A, HMGA2, PLXNB2, DSC3, ZNF516, APBA2, ATP8A1, RBMS2, SLC75A1, PEAK1, ITGA3, C2CD4C, PREX1, BTBD2, FBN2, HMCN1,
PCDH17, FRAS1, MAP3K11, GPC3, FNBP1, ZNF154, CHST15, WDFY3, CHN1, IL32, SELENON, LPP, ARHGAP31, RAMP2, CLSTN1, SHANK3, APAF1, APLNR, TMEM204, PLCB4, PHF21B, PPFIBP1, PDZD2, MVB12A, ACVR2B,
SEMA4C, PTGFRN, LIMA1, ADAM10, BEND5, ENAH, SOX18, TEK, ITPRIPL2, SEPTIN10, F2R, MOCS1, ADSS1, MYADM, RNF150, DNAJC18, TJP1, ZNF677, TRIM6-TRIM34, CCM2L, MEX3A, NCKAP1, ETS1, NXN, TET1,
ST6GALNAC3, TMEM100, SALL2, RAB31, MAP3K3, PKP2, FGFR1, TUSC3, CERS6, FGD5, ANK3, DPYSL4, ZNF883, BLACAT1, EVL, PPM1F, SIPA1L2, ADCY4, SOX17, PREX2, SOX7, DUSP5, FKBP7, LOXL2, PXDN,
ESAM, FOXO3B, ADORA2A, ECSCR, ADGRA2, VAMP5, ZNF160, TSPAN15, LAMB1, SPSB1, FAM171B, BNC1, EVC2, ULK2, CBL, SEC23A, BCL9, CADPS2, VASH1, DPY19L3, DBN1, SPATA6, SNX7, SLC35F2, FLT4,
ZNF286A, TMEM123, SOCS3, CBX2, DDAH1, SNX18, ZEB1, SPTAN1, KIRREL1, EPHB4, KCTD10, WASF1, DSPP, LPCAT1, BAALC, ENC1, DLGAP4, GRAMD1B, P3H4, BST2, ANKS6, ALDH7A1, SPATS2, CLDN12, PACSIN3,
EPB41L5, DIPK1B, ZNF629, COLEC12, BTBD3, YEATS2, ARPIN-AP3S2, APP, PLPP3, ZNF91, ZNF627, EVA1A, KLHL5, MEGF8, DTX4, PGAP1, P3H1, AKT3, QSER1, ROBO3, SLC25A29, SYNJ2BP, PPP2R1A, MEGF6, MMP16,
GREB1, BOK, BRSK1, ZFYVE9, ABI2, PTK7, INPP1, SHC2, EXOC4, RASSF9, TMCC3, SEMA3A, ZFP14, DPPA4, ANKDD1A, PM20D1, SLC12A9, PACS1, CDC42BPB, HSPA12B, AMOTL2, EXOC3L1, STBD1, IGFBP4, KANK3,
ANKRD6, FBXO21, KCNC4, TDRD10, SHISA6, ZDHHC15, BBS9, BDH2, FOXL1, UBTD2, MDFIC, CAMSAP2, ZNF320, PTPRB, POLI, KCNMB4, CROCC, NES, LMNB2, MPZL1, PHLDB1, SKI, PLEKHG5, TMEM54, COL25A1,
ALDH2, MAGEL2, RECK, ADGRF5, SELENOW, FXYD2, GRAMD1A, KCNQ2, BLMH, TTC28, TAMALIN, GAA, JAM3, P4HA2, SOX5, SULT1C4, GLI3, GJD3, RHOD, HMG20A, MAP4, MCAM, SYNE2, HLA-E, DNAAF9,
YAP1, SNCG, PCDHB12, PTPN13, PNMA8A, CRMP1, ANGPTL4, NSMF, IQCJ-SCHIP1, CHST3, SLC16A14, C2orf72, SCAPER, SERPING1, USP46, PALM, PLOD1, CAPN2, ZNF501, S1PR1, ARHGEF15, PLSCR3, SULF1, SCARB2, TRPC1,
SNN, SYNPO, MECOM, GPR162, GPX8, SSH2, PCDHB10, IL27RA, GNG12, ZBTB8A, THSD7B, TRPM4, CUL7, RNF135, DZIP1L, XKR8, FIGNL2, S100A9, POMGNT1, RCBTB2, DOCK6, DOCK4, CERK, ADGRL2, CHRFAM7A,
ZNF711, ABCA1, ARHGEF16, TLCD5, WDR27

Down-regulated or lower (1031):
AARS1, ABAT, ABCA7, ABCB10, ABCC5, ABCF1, ABHD3, ABHD5, ACHE, ACKR1, ACKR2, ACO2, ACSL1, ACSL6, ADAM7, ADCY7, ADD2, ADGRE3, ADI1, ADIPOR1, ADIPOR2, AEN, AFG3L2, AFTPH, AGFG1,
AGO2, AGPAT3, AHSA1, AHSP, AIDA, AIFM2, AIRIM, AK7, ALAD, ALDH3B1, ALKBH5, AMFR, AMPD1, ANK1, ANKH, ANKLE1, ANKRD12, ANKRD18A, ANKRD18B, ANKRD33, ANKRD9, ANXA7, AP2M1, AP4E1, AP5Z1,
APEH, APOBEC3C, APOL1, APOL3, AQP2, AQP3, ARAF, ARF6, ARFIP2, ARG2, ARIH2, ARK2N, ARL4A, ARL6IP1, ARL9, ARMC8, ART4, ASAH1, ASB1, ASB8, ASF1A, ASIC4, ASNS, ASS1, ATAD2,
ATF4, ATF5, ATG3, ATP5F1E, ATP5MF, ATP5MG, ATP6V0B, ATP6V0C, ATP6V0D1, ATP6V0E1, ATP6V1A, ATP6V1C1, ATP6V1D, ATP6V1E1, ATP7A, AURKA, BAG1, BBC3, BBIP1, BCL6, BECN1, BEST1, BEST3, BLOC1S1, BLOC1S2,
BLVRA, BLVRB, BPGM, BPIFC, BRD2, BRF2, BRIP1, BROX, BSDC1, BTG1, BTG2, BTLA, BTRC, BUD31, C10orf88, C11orf21, C1D, C1GALT1, C1QB, C2CD2L, C5AR1, C6orf62, C6orf89, C9orf40, CA1,
CAB39, CAPN1, CAPZA2, CARS1, CBLL1, CBX6, CCDC117, CCDC186, CCDC69, CCDC88B, CCDC91, CCL4, CCM2, CCNA2, CCND3, CCNDBP1, CCNE2, CCNL1, CCP110, CD163L1, CD247, CD2AP, CD300LB, CD300LF, CD36,
CD55, CD58, CD59, CD80, CDC27, CDC42BPA, CDC42EP4, CDCA3, CDHR1, CDK11A, CDK11B, CDK5RAP2, CDKN2B, CDKN2C, CDKN3, CDYL, CEBPG, CENPE, CENPF, CENPN, CEP20, CFAP251, CFAP58, CHAC1, CHPT1,
CHST11, CHTOP, CHUK, CISH, CKAP2, CKAP2L, CLCN3, CLK3, CLK4, CLTC, CMAS, CMC2, CMPK1, CMPK2, COL6A5, COLEC11, COLEC12, COMMD3-BMI1, COPS3, COQ10B, CORO1C, COX17, COX20, COX7A2L, CPOX,
CPSF2, CPTP, CR1, CR2, CRB1, CREBRF, CREG1, CRISP3, CRYM, CSPP1, CTBP2, CTCF, CTNNAL1, CTR9, CTSA, CTSB, CTSD, CTSE, CTSL, CTSS, CUL4A, CWC25, CYB5R4, CYBB, CYBRD1,
CYP4F12, CYSTM1, DAGLB, DAXX, DAZAP2, DCAF11, DCAF6, DCLRE1B, DDI2, DDIT3, DDIT4, DDX39A, DDX3X, DEK, DENND2D, DHDDS, DHFR, DHRS13, DHX29, DIAPH3, DMBX1, DMTN, DNAI2, DNAJA1, DNAJA4,
DNAJB12, DNAJB9, DNAJC6, DNAJC8, DNAJC9, DNASE2, DOLPP1, DPF3, DPH3, DPM2, DPP9, DR1, DRAM1, DRC1, DSCAM, DUSP28, DYNLL2, DYRK3, E2F1, E2F2, E2F3, E2F4, ECT2, EIF2AK1, EIF2S1,
EIF3J, ELL2, ELL3, ELOB, ELOF1, ELOVL6, EMC3, EMP3, ENDOD1, EPB41, EPB42, EPC1, EPG5, EPM2AIP1, EPOR, ERFE, ERI1, ERMAP, ERN1, ESPL1, ESPN, ESRRA, ETF1, EXOC8, EXOSC9,
EZH1, EZH2, FAH, FAM117A, FAM174C, FAM177B, FAM20B, FAM53B, FAM53C, FASTKD5, FAU, FAXDC2, FBH1, FBXL3, FBXW7, FCGR3B, FECH, FGF19, FICD, FITM1, FKBPL, FLCN, FNIP1, FOXN2, FOXO4,
FPR1, FRRS1, FRY, FTH1, FTL, FUCA1, FUT1, FZD5, FZR1, GABPB2, GABRR1, GADD45A, GADD45B, GALNT10, GALNT6, GARIN4, GARS1, GAS2L1, GATA1, GBGT1, GCAT, GCC1, GCDH, GCLC, GCLM,
GDF15, GDF2, GDF9, GDNF, GET3, GFI1B, GFUS, GHITM, GID8, GKAP1, GLCE, GLYAT, GLYR1, GMPPA, GMPR, GNPTG, GOLGA4, GOLGA7, GOLT1A, GPANK1, GPATCH3, GPR15, GPR15LG, GPS2, GPSM2,
GRHL1, GRK6, GSK3A, GSR, GSTO1, GTF2H1, GTSE1, GUCD1, GULP1, GYPB, GYPC, GYPE, GZF1, H1-0, H1-2, H1-4, H2AC11, H2AX, H3C7, H4C15, HAGH, HARBI1, HBE1, HBG1, HBG2,
HBP1, HBS1L, HBZ, HDGF, HECA, HEMGN, HEPACAM2, HES6, HIPK1, HIRA, HJURP, HLTF, HMBS, HMGB2, HMOX1, HNRNPA2B1, HNRNPH1, HP1BP3, HPS1, HSP90AA1, HSPA5, HTATIP2, HTRA2, IARS1, ICAM4,
IDS, IER5, IFI30, IFRD2, IKBKG, IKZF5, IL10RA, IL15RA, IL40, ILKAP, ILRUN, ING3, INO80, IRS2, ITGAM, ITPRIP, JAK2, JARID2, JMJD6, JMY, JOSD1, JTB, KAT2B, KATNA1, KBTBD8,
KCMF1, KCNN4, KCTD20, KCTD6, KCTD9, KDM4C, KEAP1, KEL, KGD4, KIAA0232, KIAA0513, KIAA1586, KIF11, KIF14, KIF15, KIF18A, KIF20B, KIF22, KIF23, KIF5A, KIFC2, KLF1, KLF13, KLHDC8A, KLHL21,
KMT5A, KNL1, KPNA4, LAMP1, LAMTOR3, LANCL3, LARP1B, LARP4, LBR, LCOR, LDB2, LEPROT, LGALS3, LIN54, LINGO3, LNPK, LOC124905743, LONP1, LONRF2, LPCAT3, LPIN1, LRIT2, LRP12, LRRC75A, LSM1,
LSM10, LXN, LY6G5B, LYSMD4, MAFG, MAGI1, MAGIX, MAMDC4, MAN2A2, MAP1LC3B, MAPRE2, MARCHF2, MARCHF3, MARK2, MARK3, MARS1, MAZ, MBD1, MBNL1, MBNL3, MBOAT2, MCOLN1, MDM2, MED12, MED21,
METTL4, MFAP3L, MFHAS1, MFN1, MFSD1, MFSD2B, MFSD6, MGME1, MGST3, MICAL3, MICALL2, MICU2, MID1IP1, MIEN1, MIER1, MIGA2, MIMS2, MINPP1, MKI67, MNDA, MOCOS, MORC3, MOSPD1, MPC2, MPDU1,
MPEG1, MRPL37, MTFR2, MTO1, MTPN, MTURN, MXD1, MXI1, MYBL2, MYL4, MYNN, NAA50, NACA, NAPEPLD, NAPSA, NAT8, NBAS, NCAPD3, NCAPG, NCEH1, NCOA1, NCOA7, NDC80, NDOR1, NDRG2,
NDUFA2, NDUFB1, NECAP1, NEIL3, NEK2, NFATC3, NFE2L2, NFIA, NFKBIA, NFKBIB, NHLRC4, NIBAN1, NIM1K, NOL6, NPL, NPLOC4, NR1D2, NR1H2, NR4A2, NRBP1, NRDC, NRIP3, NRL, NSFL1C, NT5C,
NT5DC4, NUDT4, NUDT4B, NUF2, NUSAP1, NXF1, OAT, ODAD4, OPTN, OR2B6, OR52A1, OR52A5, ORMDL2, OSBP2, OSBPL11, OSER1, OTUD5, PA2G4, PABIR1, PAGE2B, PAIP2, PANK2, PAQR9, PARP12, PCF11,
PCGF5, PCK2, PCSK7, PDAP1, PDCD10, PDIK1L, PDPK1, PEMT, PER1, PFKFB2, PGLYRP4, PGPEP1, PHF1, PHOSPHO1, PI4K2A, PICALM, PIGH, PIGQ, PIGU, PIM2, PIP4P1, PIP5K1B, PIP5KL1, PKLR, PKMYT1,
PLEK2, PLEKHM1, PLGLB1, PLIN2, PMAIP1, PNKD, PNPLA8, PNRC2, POC1B-GALNT4, POLH, POLK, POLR3H, PPIP5K2, PPM1B, PPM1D, PPOX, PPP1R10, PPP1R15A, PPP1R15B, PPP1R3B, PPP6C, PPT2, PQBP1, PRC1, PRDX2,
PRELID3B, PRICKLE1, PRKAB1, PRMT3, PRR14, PRXL2A, PSMB4, PSMC2, PSMD1, PSMD11, PSMD12, PSMD2, PSMD6, PSMD9, PSME1, PSME2, PTK2B, PTP4A2, PTPRJ, PTPRN, PTRH2, PTTG1, PVALB, PXT1, PYCR2,
PYROXD1, RAB11FIP1, RAB33B, RAB3IP, RAB6B, RAB7A, RAB9A, RABGAP1L, RACGAP1, RAD21, RAD23A, RAD9A, RAET1L, RAP1A, RAP1GAP, RARRES1, RBX1, RCCD1, RCL1, RDH10, RDH11, REM2, RETREG3, REXO2, REXO5,
RFESD, RGS10, RGS6, RHAG, RHBDD1, RHCE, RHD, RHOT1, RIPOR3, RMC1, RMDN3, RNASEK, RNF103-CHMP3, RNF114, RNF123, RNF138, RNF145, RNF167, RNF5, RNF6, ROGDI, RPL36AL, RPRD1B, RPS19BP1, RPS27L,
RPS6KB1, RPS6KB2, RRAGC, RRP8, RSAD2, RSRP1, RTN3, RTN4, RUFY1, RUMY2, RUMY3, S100A6, SACK1A, SAFB, SAFB2, SAR1B, SARAF, SBNO1, SCAF1, SCFD1, SDHB, SDSL, SEC22C, SELENBP1, SELENOK,
SELENOS, SELPLG, SENP2, SERF2, SERINC1, SESN2, SETD1A, SFTPA2, SGMS1, SH3BGRL2, SHCBP1, SHLD1, SHOC2, SIRT1, SIRT7, SKP1, SLAIN2, SLC10A3, SLC11A2, SLC18B1, SLC22A4, SLC25A21, SLC25A25, SLC25A37, SLC25A38,
SLC25A39, SLC25A44, SLC25A51, SLC29A1, SLC30A1, SLC30A10, SLC36A1, SLC38A2, SLC38A5, SLC39A8, SLC3A2, SLC43A1, SLC48A1, SLC4A1, SLC66A1, SLC6A19, SLC6A8, SLC6A9, SLC71A1, SLC7A1, SLC7A11, SLFN14, SLTM, SLU7, SMAP2,
SMC4, SMIM1, SMIM38, SMIM5, SNAP23, SNAP29, SNX22, SOD1, SOFU1, SP100, SPART, SPATA13, SPATA9, SPECC1, SPHK1, SPNS1, SPTA1, SPTB, SPTY2D1, SQSTM1, SREBF1, SRRT, SRSF8, SRXN1, SSNA1,
SSX2IP, ST6GALNAC4, STAG2, STAM, STAT5B, STEAP3, STK17A, STK32B, STRADB, STRN3, STX18, STX1A, STX2, STXBP2, SUPT4H1, SUZ12, SYCP3, SYDE2, SYF2, SYNE3, SYVN1, TAC4, TADA2B, TAF10, TAF5L,
TAF8, TAFA2, TAL1, TALDO1, TANGO2, TANK, TAOK3, TAPT1, TARS1, TAS1R1, TBC1D15, TBC1D23, TBK1, TBPL1, TDG, TEX2, TFDP1, TFE3, TFIP11, TFR2, TFRC, TGFBR1, TLCD4, TLE7, TLR8,
TM2D3, TM9SF3, TMBIM1, TMED7-TICAM2, TMEM131L, TMEM165, TMEM183A, TMEM233, TMEM248, TMEM64, TMEM86A, TMEM86B, TMEM9B, TMOD1, TMPPE, TMPRSS4, TMT1A, TNNI3, TOB1, TOP2A, TOPORS, TOX4, TP53BP2, TPRG1L, TPRN,
TRAK2, TRAPPC10, TRAPPC3, TREML2, TRIB3, TRIM10, TRIM15, TRIM33, TRIM59, TRMO, TROAP, TRPV5, TSPAN32, TSPO2, TSSC4, TTC1, TTC32, TTLL12, TTPAL, TUBAL3, TUBB, TUBB4B, TUBG1, TUFT1, TVP23B,
TXN2, TXNDC11, TXNDC16, TXNL1, TXNRD1, U2AF2, UBAC1, UBE2B, UBE2F, UBE2J2, UBE2M, UBE2Q1, UBE2S, UBE2V1, UBL4A, UBQLN1, UBR1, UBTF, UBXN1, UCP2, UFD1, UGGT1, UHMK1, UNC13D, UNKL,
UPF2, UQCR11, UROD, UROS, USP15, USP21, USP24, USP32, USP38, USP48, USP6NL, UXT, VBP1, VCF1, VDAC3, VIL1, VPS11, VSIG2, VTI1B, VWA5B2, WAC, WBP4, WDR45, WDR81, WDR83OS,
WRN, XK, XPOT, YARS1, YBX1, YIPF6, YPEL3, ZBTB2, ZBTB43, ZC3H11A, ZCCHC7, ZCCHC8, ZDHHC2, ZFAND2B, ZFP91, ZFX, ZFYVE27, ZMAT2, ZNF143, ZNF148, ZNF165, ZNF175, ZNF273, ZNF394, ZNF451,
ZNF511, ZNF526, ZNF639, ZNF672, ZNF79, ZSCAN22
